Organism: Homo sapiens
Source: Harmonizome dataset CMAP Signatures of Differentially Expressed Genes for Small Molecules
Set type: small molecule perturbation
Association: gene-small molecule associations by differential expression of gene following small molecule perturbation
Measurement: gene expression by microarray

Increased expression (98):
SERGEF, ACOX2, PLSCR2, EYA3, CTNS, FSTL1, ITGB3, KHSRP, PDHA2, TSKS, PKP2, NPFFR1, HRH1, MVB12B, FRMD1, RGS6, POU5F1B, HFE, TUBA3C, GJA4, TNFAIP2, TRIM3, EFNB1, RBP4, ALOX5AP,
ADGRG2, IFNA2, MPL, RASL11B, DOP1B, URB1, IQCK, SCARF1, DOCK9, NPPA, TAPBPL, SPAM1, ATP10B, TNFRSF25, TTLL3, KIF13B, CALCR, SLC48A1, ELN, HROB, NFATC4, STAT2, TTC38, TAF1, PHC3,
MMP13, IMPG2, LOC390998, SH3GL3, ELF5, SPTBN2, MAL, PHF1, SKP2, DNAJC4, GRIP2, HAO2, STS, DGCR8, SARM1, CDKN1C, PRKACG, MAP2K7, FAM13A, JCAD, FGFR1, HAP1, MUC3B, MTHFR, INE1,
WFDC8, RTN1, MBNL2, SNTG1, GPR85, KCNMA1, ADAM12, DES, CYP4A22, PTGER2, ASIC1, CCDC40, PCDH1, BCL2L10, GP2, APOBEC2, HYAL1, H2BC3, BMP1, MALL, APAF1, PLCB2, ACKR5

Decreased expression (98):
- PRAMEF11 (PRAME family member 11)
- SLC22A14 (solute carrier family 22 member 14)
- NHERF2 (NHERF family PDZ scaffold protein 2)
- CD79B (CD79b molecule)
- MX2 (MX dynamin like GTPase 2)
- RAB40C (RAB40C, member RAS oncogene family)
- VLDLR (very low density lipoprotein receptor)
- ZNF532 (zinc finger protein 532)
- RNPEPL1 (arginyl aminopeptidase like 1)
- CPNE7 (copine 7)
- IL2 (interleukin 2)
- ZSWIM1 (zinc finger SWIM-type containing 1)
- MUC6 (mucin 6, oligomeric mucus/gel-forming (gene/pseudogene))
- SCN1B (sodium voltage-gated channel beta subunit 1)
- RUSC2 (RUN and SH3 domain containing 2)
- MACF1 (microtubule actin crosslinking factor 1)
- CPSF7 (cleavage and polyadenylation specific factor 7)
- IRF9 (interferon regulatory factor 9)
- GABRB2 (gamma-aminobutyric acid type A receptor subunit beta2)
- PDE12 (phosphodiesterase 12)
- INPP5J (inositol polyphosphate-5-phosphatase J)
- RNF39 (ring finger protein 39)
- PDE8B (phosphodiesterase 8B)
- ZNF862 (zinc finger protein 862)
- IFT54 (intraflagellar transport 54)
- CEACAM4 (CEA cell adhesion molecule 4)
- CSF1R (colony stimulating factor 1 receptor)
- GATA4 (GATA binding protein 4)
- HYAL3 (hyaluronidase 3)
- AFAP1 (actin filament associated protein 1)
- RIGI (RNA sensor RIG-I)
- CBX8 (chromobox 8)
- PLXNB3 (plexin B3)
- MSI1 (musashi RNA binding protein 1)
- HIVEP3 (HIVEP zinc finger 3)
- ZNF324 (zinc finger protein 324)
- KPNA5 (karyopherin subunit alpha 5)
- GPR3 (G protein-coupled receptor 3)
- HSF1 (heat shock transcription factor 1)
- BTF3P11 (basic transcription factor 3 pseudogene 11)
- SLC3A1 (solute carrier family 3 member 1)
- CDHR2 (cadherin related family member 2)
- ZNF804A (zinc finger protein 804A)
- CBR3 (carbonyl reductase 3)
- ABL2 (ABL proto-oncogene 2, non-receptor tyrosine kinase)
- ROBO3 (roundabout guidance receptor 3)
- FAM120C (family with sequence similarity 120 member C)
- CRY2 (cryptochrome circadian regulator 2)
- POLL (DNA polymerase lambda)
- CCDC121 (coiled-coil domain containing 121)
- H3C6 (H3 clustered histone 6)
- LAMP3 (lysosome associated membrane protein 3)
- RGS20 (regulator of G protein signaling 20)
- GPC3 (glypican 3)
- PRKCE (protein kinase C epsilon)
- RPH3A (rabphilin 3A)
- CD3D (CD3 delta subunit of T-cell receptor complex)
- KANSL1L (KAT8 regulatory NSL complex subunit 1 like)
- ZNF137P (zinc finger protein 137, pseudogene)
- RORC (RAR related orphan receptor C)
- POLR1F (RNA polymerase I subunit F)
- PDE6C (phosphodiesterase 6C)
- HSD17B14 (hydroxysteroid 17-beta dehydrogenase 14)
- C1orf54 (chromosome 1 open reading frame 54)
- CDK6 (cyclin dependent kinase 6)
- CFAP45 (cilia and flagella associated protein 45)
- DPY19L1P1 (DPY19L1 pseudogene 1)
- TRIM21 (tripartite motif containing 21)
- LOC729164
- AMH (anti-Mullerian hormone)
- NME5 (NME/NM23 family member 5)
- PICK1 (protein interacting with PRKCA 1)
- UNC93B1 (unc-93B1 regulator of TLR signaling)
- FLJ21369
- NEUROD4 (neuronal differentiation 4)
- IFIT1 (interferon induced protein with tetratricopeptide repeats 1)
- RASSF8 (Ras association domain family member 8)
- AOC2 (amine oxidase copper containing 2)
- KCNS1 (potassium voltage-gated channel modifier subfamily S member 1)
- DGKQ (diacylglycerol kinase theta)
- MYL12A (myosin light chain 12A)
- NFKBIL1 (NFKB inhibitor like 1)
- RPL13P5 (ribosomal protein L13 pseudogene 5)
- LY6G6C (lymphocyte antigen 6 family member G6C)
- TPSG1 (tryptase gamma 1)
- ZNF750 (zinc finger protein 750)
- FGL1 (fibrinogen like 1)
- QSER1 (glutamine and serine rich 1)
- NPY4R (neuropeptide Y receptor Y4)
- MAP3K1 (mitogen-activated protein kinase kinase kinase 1)
- RCBTB2 (RCC1 and BTB domain containing protein 2)
- IL17RA (interleukin 17 receptor A)
- ACTL8 (actin like 8)
- ARC (activity regulated cytoskeleton associated protein)
- MINDY3 (MINDY lysine 48 deubiquitinase 3)
- EXOC6B (exocyst complex component 6B)
- CES3 (carboxylesterase 3)
- MEGF6 (multiple EGF like domains 6)

Gene list: etilefrine-4415
